Organism: Homo sapiens
Source: Enrichr library LINCS L1000 Chem Pert Consensus Sigs
Set type: genes differentially expressed after treatment with a drug or compound
Resource: https://maayanlab.cloud/sigcom-lincs/#/Download

Up-regulated or higher (244):
PRKCZ, GRWD1, EPHA4, ITGB7, FBXO21, DDX60, ACOT7, RNASE6, IL10RA, TLR4, ISG15, TGFBR3, FBL, RIPOR2, GSTM3, NUP62, TRIM22, LSP1, CALCA, BPHL, IMPA2, CCNL2, ADAMTS1, MBP, PQBP1,
CXCL14, MTCL1, TUBB2A, SH3TC1, LDHB, NOP56, P2RY14, APOD, GIMAP4, KIT, LTBP3, CRK, SNRPB, DHRS11, MAGED1, LGALS2, JPT1, RBM34, ETNK1, MAOB, SEMA4C, CA12, MAP2K6, TXNDC9, HMOX2,
SLC7A8, FCGBP, ENO1, SMARCA1, TOX3, CKB, CRYAB, HSP90AA1, ORC1, PNN, CADM1, MT1X, PCK1, NUP85, KLHL21, ECPAS, CHN2, PRAME, DNAJA3, PTGIS, SAMHD1, SOCS1, COPS7A, TCEAL9, MT1G,
GALNT11, PLK1, GIMAP6, DSE, TYMP, IFI6, ABCA5, RERE, LY6D, EIF5B, DCLK1, ADM, ASH2L, RAB40B, HLA-B, AKR1B10, BAIAP2, GOLGA8A, RBPJ, SCNN1A, ASPH, GNPTAB, ZIC1, TRIM68, MRTFB,
ZNF160, AKAP17A, SERPINI1, PLA2G2A, OSBPL11, CORO1C, PRKAR2B, RBM47, AKR7A2, ATP6V1D, GBP1, MDFIC, EIF1AY, FGFR3, NLRP2, IRF4, PLEKHA5, GPRC5B, MAGEA3, XPO7, P4HB, RPS4Y1, CD36, AHNAK, SP140L,
P3H2, JCHAIN, NANOG, DNM1L, NOTCH2NLA, CA2, AK4, ZNF512B, ALDH1A1, SFRP1, CRELD2, UBAP2L, KIF3B, FABP4, RNF128, GASK1B, REG3A, PTHLH, AR, FOXG1, HERC6, PHF20, SPINK1, USP9Y, PHACTR2,
POU5F1B, MT1HL1, LCP1, ABCA8, NACC2, MICALL1, NR2F6, TNS3, CBX6, PON2, MAOA, NOP2, RXRA, DEFA5, UGT2B17, PLA1A, KDM5D, JAM3, SP110, COL4A6, MALL, PLS3, MAPK1, DNMT3B, SLC4A4,
CCNA2, PBX1, TNFRSF21, LGALS3BP, ARG2, CSNK2A1, CTSH, BEX3, MXRA7, KLK12, PPP1R16B, SEC23A, CST3, PLEKHB1, CCR2, ADGRG6, TFF3, TOMM70, NDN, CCND2, LANCL2, SNTB2, SST, CAP1, NID1,
TBL1XR1, MAF, MYH10, IL6R, SLC25A6, ARPP19, OBSL1, FAM13A, MT1F, GSTA1, CDC25B, SPINK2, TNFRSF25, KCTD12, ATP2B4, ZNF106, EML3, SERPINE2, ST3GAL5, CAPZB, DNAJC7, MT1H, CAPRIN2, EPHX1, ITPR1,
AKAP7, SLC6A8, BST2, GJA1, MAN1C1, NOTCH2, PIM2, RASSF2, PSMD1, ID1, MAP4K4, PEG10, CELF1, CD93, MT1E, ZNF586, MX2, FN1, HOPX

Down-regulated or lower (245):
ABHD11, ADIRF, AGAP1, AHNAK2, ALDH5A1, ALOX5, ANXA3, APBB2, APOC1, ARHGDIB, ARHGEF10, ASAP2, ASNS, ASPN, ASS1, AZIN1, BCAT1, BGN, C1QB, C3AR1, CAMP, CAV2, CCDC90B, CCL4, CCN2,
CD46, CD58, CD69, CD72, CDK14, CDK6, CDKN2C, CEACAM5, CEACAM6, CEACAM8, CEBPG, CEMIP, CEP57, CERS2, CETN2, CFB, CHAC1, CHI3L1, CHODL, CHRNA3, CIB1, CLC, CLDN10, CLEC5A, CLGN,
CLIC4, CLIP2, COL10A1, COL11A1, COMP, CRISP3, CSRP1, CSTA, CTSZ, CUTA, CXCL1, CXCL3, CXCL8, CYP4F3, CYP51A1, DBH, DDAH1, DDIT4, DEFA4, DEPTOR, DHCR24, DKK1, DLC1, DNAJB9, DSP,
EFNB2, EGR1, ELANE, ELAVL4, EMP1, ENOPH1, EXT1, F7, FADS1, FADS2, FAM171A1, FCGR2B, FCGR3B, FDPS, FDX1, FMO3, FXYD3, FZD6, G0S2, GNE, GRIA2, GSTZ1, GUSB, HMGA1, HMGCS1,
HMOX1, HP, HPCAL1, HSD17B6, HTATIP2, ICA1, ICAM2, IDH2, IDI1, IER5, IFRD1, IFRD2, IL33R, INHBA, INHBB, ITGB4, KCNK12, KHDRBS3, KLF2, KRT15, KRT19, KRT23, KRT7, L1CAM, LAMC2,
LCN2, LGR5, LRRC15, LTBP1, LYZ, LZTFL1, MAB21L2, MBOAT2, MEIS1, MMP12, MMP7, MOXD1, MRPS16, MSLN, MSMO1, MTUS1, MUC16, MYO6, NAMPT, NEBL, NGRN, NPR3, NPY, NR1D2, NSDHL,
NT5E, ODC1, OLFML2B, OLR1, OSMR, PAX5, PCDH9, PDE2A, PDGFA, PDLIM1, PDLIM3, PERP, PHOX2B, PIK3R1, PLAU, PLEKHF2, PLS1, PNMA2, POLR2I, PPL, PRG2, PRTN3, PTCH1, PTER, PXMP2,
RAPGEF5, RCAN1, RGCC, RGS1, RGS16, RGS4, RPA3, RPIA, RRAGD, RTN1, RTN3, S100A8, S100A9, S100P, SAMD4A, SCD, SCGB1D2, SDC1, SERPINB1, SERPING1, SH3YL1, SHB, SLC1A1, SLC39A4, SLC6A14,
SLC7A11, SLIT2, SLPI, SORL1, SOX9, SPIN1, SPRY1, SPRY2, SPRY4, SRGN, STC2, STEAP1, STMN2, STN1, STX1A, SURF1, SYT1, TACSTD2, TCTA, TFR2, TGFA, TGFB1I1, TGIF1, TMEM106B, TMEM123,
TMOD1, TNFAIP6, TNFRSF12A, TPSAB1, TRIB2, TRIM2, TRIM29, TYROBP, UBR7, UCP2, VCAM1, VEGFA, VLDLR, VPREB1, VPS28, ZDHHC11, ZFAND1, ZNF423, ZNF706, ZW10

Gene set: GR-89696
